Gene list: L-Eflornithine (monohydrochloride)_SW48
Species: Homo sapiens
Database: Harmonizome dataset Tahoe Therapeutics Tahoe 100M Perturbation Atlas
Description: L-Eflornithine (monohydrochloride) perturbation in SW48 cell line (Tahoe Therapeutics)
Set type: drug perturbation
Association: gene-drug perturbation associations by differential expression of gene following drug perturbation
Measurement: gene expression by RNA-seq

Increased expression (100):
- AREG (amphiregulin)
- HSP90AB1 (heat shock protein 90 alpha family class B member 1)
- EGFR (epidermal growth factor receptor)
- LMO7 (LIM domain 7)
- CD55 (CD55 molecule (Cromer blood group))
- ANXA1 (annexin A1)
- CD36 (CD36 molecule (CD36 blood group))
- EZR (ezrin)
- PABPC1 (poly(A) binding protein cytoplasmic 1)
- PTMA (prothymosin alpha)
- OXR1 (oxidation resistance 1)
- FAT1 (FAT atypical cadherin 1)
- DSPP (dentin sialophosphoprotein)
- HSPA5 (heat shock protein family A (Hsp70) member 5)
- SERPINB1 (serpin family B member 1)
- ITPRID2 (ITPR interacting domain containing 2)
- ATXN1 (ataxin 1)
- PDE4B (phosphodiesterase 4B)
- LDHA (lactate dehydrogenase A)
- HSP90B1 (heat shock protein 90 beta family member 1)
- NCEH1 (neutral cholesterol ester hydrolase 1)
- GAPDH (glyceraldehyde-3-phosphate dehydrogenase)
- EEF1A1 (eukaryotic translation elongation factor 1 alpha 1)
- P4HA1 (prolyl 4-hydroxylase subunit alpha 1)
- PLAUR (plasminogen activator, urokinase receptor)
- PHLDA1 (pleckstrin homology like domain family A member 1)
- KITLG (KIT ligand)
- ITGA2 (integrin subunit alpha 2)
- DSCAM (DS cell adhesion molecule)
- BIRC3 (baculoviral IAP repeat containing 3)
- LAMC2 (laminin subunit gamma 2)
- TOP1 (DNA topoisomerase I)
- GOLGA4 (golgin A4)
- GPRC5A (G protein-coupled receptor class C group 5 member A)
- RNF43 (ring finger protein 43)
- PPFIBP1 (PPFIB scaffold protein 1)
- PPP2R2A (protein phosphatase 2 regulatory subunit Balpha)
- NR4A1 (nuclear receptor subfamily 4 group A member 1)
- RPL3 (ribosomal protein L3)
- SLC2A1 (solute carrier family 2 member 1)
- EEF2 (eukaryotic translation elongation factor 2)
- MGAT5 (alpha-1,6-mannosylglycoprotein 6-beta-N-acetylglucosaminyltransferase)
- EREG (epiregulin)
- HNRNPA2B1 (heterogeneous nuclear ribonucleoprotein A2/B1)
- AXIN2 (axin 2)
- GARS1 (glycyl-tRNA synthetase 1)
- RPS3 (ribosomal protein S3)
- ENO1 (enolase 1)
- HSPD1 (heat shock protein family D (Hsp60) member 1)
- NPM1 (nucleophosmin 1)
- SERINC5 (serine incorporator 5)
- NR4A2 (nuclear receptor subfamily 4 group A member 2)
- DNAJC5 (DnaJ heat shock protein family (Hsp40) member C5)
- YAP1 (Yes1 associated transcriptional regulator)
- LAMB3 (laminin subunit beta 3)
- RUNX2 (RUNX family transcription factor 2)
- RALGPS2 (Ral GEF with PH domain and SH3 binding motif 2)
- PRRC2C (proline rich coiled-coil 2C)
- KTN1 (kinectin 1)
- ACTN4 (actinin alpha 4)
- RAD51B (RAD51 paralog B)
- YWHAZ (tyrosine 3-monooxygenase/tryptophan 5-monooxygenase activation protein zeta)
- NAALADL2 (N-acetylated alpha-linked acidic dipeptidase like 2)
- HSPA8 (heat shock protein family A (Hsp70) member 8)
- RBM25 (RNA binding motif protein 25)
- KMT2C (lysine methyltransferase 2C)
- EIF1 (eukaryotic translation initiation factor 1)
- TXNRD1 (thioredoxin reductase 1)
- VMP1 (vacuole membrane protein 1)
- IER3 (immediate early response 3)
- CPOX (coproporphyrinogen oxidase)
- PDLIM5 (PDZ and LIM domain 5)
- CSDE1 (cold shock domain containing E1)
- ZFP36L1 (ZFP36 like 1 zinc finger CCCH-type)
- USP6NL (USP6 N-terminal like)
- EIF3A (eukaryotic translation initiation factor 3 subunit A)
- UBC (ubiquitin C)
- BBX (BBX high mobility group box domain containing)
- EIF4G2 (eukaryotic translation initiation factor 4 gamma 2)
- MACF1 (microtubule actin crosslinking factor 1)
- ITGA6 (integrin subunit alpha 6)
- ARL6IP1 (ARL6 interacting reticulophagy regulator 1)
- ATL2 (atlastin GTPase 2)
- RPS4X (ribosomal protein S4 X-linked)
- MT2A (metallothionein 2A)
- DUSP4 (dual specificity phosphatase 4)
- ARHGAP42 (Rho GTPase activating protein 42)
- SPRED2 (sprouty related EVH1 domain containing 2)
- PRKDC (protein kinase, DNA-activated, catalytic subunit)
- AKAP13 (A-kinase anchoring protein 13)
- EVA1C (eva-1 homolog C)
- TJP1 (tight junction protein 1)
- TMSB10 (thymosin beta 10)
- ZNRF3 (zinc and ring finger 3)
- PKM (pyruvate kinase M1/2)
- COG5 (component of oligomeric golgi complex 5)
- DYNC1H1 (dynein cytoplasmic 1 heavy chain 1)
- ERO1A (endoplasmic reticulum oxidoreductase 1 alpha)
- MBNL1 (muscleblind like splicing regulator 1)
- OGA (O-GlcNAcase)

Decreased expression (100):
- FRAS1 (Fraser extracellular matrix complex subunit 1)
- GPC5 (glypican 5)
- SCD (stearoyl-CoA desaturase)
- ACTG1 (actin gamma 1)
- ITGB4 (integrin subunit beta 4)
- RPL35A (ribosomal protein L35a)
- IGFBP3 (insulin like growth factor binding protein 3)
- HMGA2 (high mobility group AT-hook 2)
- FHIT (fragile histidine triad diadenosine triphosphatase)
- ZBTB7C (zinc finger and BTB domain containing 7C)
- SEMA3B (semaphorin 3B)
- KLF5 (KLF transcription factor 5)
- FTH1 (ferritin heavy chain 1)
- SLCO1B3-SLCO1B7 (SLCO1B3-SLCO1B7 readthrough)
- RASAL2 (RAS protein activator like 2)
- BICD1 (BICD cargo adaptor 1)
- KLK6 (kallikrein related peptidase 6)
- CDHR3 (cadherin related family member 3)
- SHANK2 (SH3 and multiple ankyrin repeat domains 2)
- TENM3 (teneurin transmembrane protein 3)
- SCMH1 (Scm polycomb group protein homolog 1)
- S100A2 (S100 calcium binding protein A2)
- KRT19 (keratin 19)
- UGGT2 (UDP-glucose glycoprotein glucosyltransferase 2)
- CCND1 (cyclin D1)
- RPS21 (ribosomal protein S21)
- LSMEM2 (leucine rich single-pass membrane protein 2)
- ZC3HAV1 (zinc finger CCCH-type containing, antiviral 1)
- CPNE7 (copine 7)
- IGF1R (insulin like growth factor 1 receptor)
- BACE2 (beta-secretase 2)
- VKORC1L1 (vitamin K epoxide reductase complex subunit 1L1)
- VIM (vimentin)
- RPL9 (ribosomal protein L9)
- DNAJC9 (DnaJ heat shock protein family (Hsp40) member C9)
- PYGB (glycogen phosphorylase B)
- AHCYL2 (adenosylhomocysteinase like 2)
- ANO1 (anoctamin 1)
- CREB5 (cAMP responsive element binding protein 5)
- ADAP1 (ArfGAP with dual PH domains 1)
- KRT16 (keratin 16)
- CHRM3 (cholinergic receptor muscarinic 3)
- CLCF1 (cardiotrophin like cytokine factor 1)
- HLCS (holocarboxylase synthetase)
- ZMYM4 (zinc finger MYM-type containing 4)
- SEMA4A (semaphorin 4A)
- BRI3BP (BRI3 binding protein)
- CFAP161 (cilia and flagella associated protein 161)
- FOXN3 (forkhead box N3)
- ITPR1 (inositol 1,4,5-trisphosphate receptor type 1)
- KIF26B (kinesin family member 26B)
- PILRA (paired immunoglobin like type 2 receptor alpha)
- MAML2 (mastermind like transcriptional coactivator 2)
- MTHFD2L (methylenetetrahydrofolate dehydrogenase (NADP+ dependent) 2 like)
- PDE3B (phosphodiesterase 3B)
- RPL37A (ribosomal protein L37a)
- TIMP2 (TIMP metallopeptidase inhibitor 2)
- SMURF2 (SMAD specific E3 ubiquitin protein ligase 2)
- FOXK1 (forkhead box K1)
- RPS25 (ribosomal protein S25)
- SUPT3H (SPT3 homolog, SAGA and STAGA complex component)
- RPS26 (ribosomal protein S26)
- SH3RF3 (SH3 domain containing ring finger 3)
- AEBP2 (AE binding protein 2)
- ROBO2 (roundabout guidance receptor 2)
- POLN (DNA polymerase nu)
- OGDH (oxoglutarate dehydrogenase)
- TIAM2 (TIAM Rac1 associated GEF 2)
- LCN2 (lipocalin 2)
- COMMD10 (COMM domain containing 10)
- KANK1 (KN motif and ankyrin repeat domains 1)
- EPHB2 (EPH receptor B2)
- IER5 (immediate early response 5)
- POFUT3 (protein O-fucosyltransferase 3)
- AHNAK2 (AHNAK nucleoprotein 2)
- ARHGEF4 (Rho guanine nucleotide exchange factor 4)
- MACROD1 (mono-ADP ribosylhydrolase 1)
- SH3PXD2B (SH3 and PX domains 2B)
- SH3KBP1 (SH3 domain containing kinase binding protein 1)
- DIMT1 (DIM1 rRNA methyltransferase and ribosome maturation factor)
- TPTEP2-CSNK1E (TPTEP2-CSNK1E readthrough)
- PTPRG (protein tyrosine phosphatase receptor type G)
- ARHGAP39 (Rho GTPase activating protein 39)
- NEK10 (NIMA related kinase 10)
- NAB1 (NGFI-A binding protein 1)
- PSD3 (pleckstrin and Sec7 domain containing 3)
- INTS6 (integrator complex subunit 6)
- ASXL2 (ASXL transcriptional regulator 2)
- MTCL1 (microtubule crosslinking factor 1)
- SLC35D4 (solute carrier family 35 member D4)
- SNED1 (sushi, nidogen and EGF like domains 1)
- ENOSF1 (enolase superfamily member 1)
- EXOC6 (exocyst complex component 6)
- ALMS1 (ALMS1 centrosome and basal body associated protein)
- RAD9A (RAD9 checkpoint clamp component A)
- NRARP (NOTCH regulated ankyrin repeat protein)
- CEP170B (centrosomal protein 170B)
- SULF2 (sulfatase 2)
- DNAJB1 (DnaJ heat shock protein family (Hsp40) member B1)
- SKI (SKI proto-oncogene)
